Gene set: Erythromycin_COLO 205
Species: Homo sapiens
Database: Harmonizome dataset Tahoe Therapeutics Tahoe 100M Perturbation Atlas
Description: Erythromycin perturbation in COLO 205 cell line (Tahoe Therapeutics)
Set type: drug perturbation
Association: gene-drug perturbation associations by differential expression of gene following drug perturbation
Measurement: gene expression by RNA-seq

Increased expression (100):
ZMYND8, SPTBN1, MACC1, DSCAM, SRRM2, PTBP3, FTH1, ELF3, MLPH, MYO1E, EIF1, BHLHE40, EGR1, TXNIP, RPS6, ERRFI1, B4GALT5, NDRG1, MBNL2, MUC13, IFNGR1, TMC5, ZKSCAN1, NPEPPS, BAZ2A,
GPRC5A, NCOR2, IL20RA, ST14, LCN2, BCLAF1, STK24, TMF1, HLA-A, PABPC1, LOC102724023, SCARB1, PHF3, DSPP, GAPDH, FOSL2, CCNL1, STAT3, TPI1, P4HA1, USP54, PRRC2C, RPL21, UBR2, SREBF2,
PPP1R15A, AFF1, MAP3K20, RPS2, LUC7L3, BRD4, RAB11FIP1, TMPRSS4, FOS, RNF145, PDZD8, UBE2B, ERC2, ASPM, MAN1A1, PCBP2, ANXA11, TMEM62, UBR1, OCLN, BRD2, GOLGA4, JUP, CREB3L2, DHRS3,
BCL6, HADHA, GOLGA2, WNK1, BOD1L1, NCOR1, AKAP9, YEATS2, DAND5, KMT2E, TM9SF4, DSTN, HNRNPA1, PGAM4, MKRN1, MKI67, PDXDC1, CD68, EHF, EPAS1, ESYT2, SEC16A, SFTPA2, MINDY2, ANO6

Decreased expression (100):
EPSTI1, RNF213, GMDS, INTS6, HSPA5, BTBD9, HCN1, CHST11, RIGI, TPT1, MX1, ARHGAP26, HSP90B1, EXT1, STAT1, ANXA2, LYZ, SP100, FNDC3B, GCLC, DDX60, DDX60L, ANKRD10, CYP3A5, PLSCR2,
PRKCA, STS, MX2, PERP, PDIA3, ZSWIM6, RSAD2, MAP7, PARP14, HNRNPA2B1, LMO7, SMAD3, RABGAP1L, LPP, SETX, XAF1, AGAP1, VCL, RAB7A, TSHZ2, NPSR1, ARHGEF38, TM4SF19, CTNNA1, IFIT3,
NF1, PLSCR1, PARD3, MSI2, NAALADL2, TRIO, LAMA4, CATSPERB, UFM1, DDX5, PCCA, PTMA, EPHB2, ASPH, RPS24, FHIT, HM13, MAML2, IFIT2, CEMIP, ERBIN, ERO1A, MCTP1, NABP1, PAN3,
TNS4, PMP22, AP3B1, POF1B, SAMD9, GULP1, POTEF, RPL35A, VPS37B, NCOA7, RPL23, WSB1, DNAJC3, RUNX1, COPB2, IGF1R, TBC1D22A, INPP4B, NCALD, RAD51B, BIRC6, FUT8, FNDC3A, UGGT2, TJP1
